Organism: Homo sapiens
Source: Enrichr library LINCS L1000 Chem Pert
Set type: genes differentially expressed after treatment with a drug or compound
Resource: https://clue.io/

Up-regulated or higher (89):
RNASEH2A ZNHIT6 ZP2 C11orf71 PLXNA1 ABCA4 OSBPL7 SLC30A10 B3GALT4 BTBD2 IL16 SSTR3 BTF3P11 FBXO24 HNRNPL VCAN ZNF783 TRPM3 SLC29A1 PLSCR2 IL12A NRAS TRIM13 ATP2C1 BAD
EDA2R SRPK3 ZNRF4 CFLAR SQLE PSMB5 BABAM2 ZNHIT1 SLC38A6 SLC22A1 FRZB ITFG2 RFX1 CD320 LGI1 SPPL2B DAG1 RFPL2 SIKE1 SERPINB3 CEP76 CD4 ZNHIT3 AMACR BCL6
SPINK2 NQO2 DNAH9 SLC38A7 GNRHR RGS5 ZRSR2 INVS NFKBIA RPL18 C2CD5 CDC42EP1 SOD2 ERC2 DNAH3 INO80B KIR3DL1 ABCB9 CALM1 PODXL ZNF79 NPHP4 SRC PLS3 SNAPC3
ADH5 PLXDC1 SEC22B ZNHIT2 RIMS2 SLC3A2 SRGN PLXNB1 ZNF93 PLP1 CYTH1 LRRC15 ZNF839 POLR3F

Down-regulated or lower (37):
FAM149B1, DOCK5, KLHL22, B4GALT7, STAMBP, KNL1, MAP2K3, CYP2A7, NNT, IRF5, APOA1, ARHGAP22, CEP135, ATN1, CDKN2D, NR3C1, DICER1, DRAM1, VIPAS39, LILRA6, PUM2, ATOX1, NOX4, PTPRC, HAVCR1,
LOC100505650, BNC2, H2BC8, PTPN1, CRB1, DPYD, AKT1, DTNA, MVB12B, ARHGAP19, BBS4, GYS1

Set: CPC002 HA1E 24H-mometasone furoate-10.0
